# CPC006 LOVO 6H-BRD-K25737009-40.0

Organism: Homo sapiens
Source: Enrichr library LINCS L1000 Chem Pert
Set type: genes differentially expressed after treatment with a drug or compound
Resource: https://clue.io/

Up-regulated or higher (175):
ACOX1 ACTG1 ADA2 ADAR ADGRE5 ADH5 ADRB3 AKR1B1 AKR1C1 ALDH7A1 ANKRD17 ANP32A AP2S1 APEH APOE APOOL ARHGAP35 ARHGEF3 ARID5B ASB6 ASF1B ASIC2 ASRGL1 ATG9A ATP11A
ATP6V0E1 ATP6V1D ATXN2L AVIL BCL2L14 BNIP3L BOP1 BUB1 C11orf71 C2CD5 C5 CA14 CALM1 CAPG CARMIL1 CASKIN2 CASP10 CASP6 CAT CBLL1 CCDC106 CCDC144A CCDC22 CCL25 CCNG2
CD81 CDHR1 CDKN1C CENPI CEP76 CEP83 CHMP1B CHN1 CHRNA9 CIB2 CLDN7 CLN3 CNOT6 CNPY2 CPA4 CRIPT CRYGB CRYGC CTBP2 CTF1 CTTN CYP2W1 CYTH1 DAG1 DCAF10
DICER1 DKK3 DNAH9 DNASE1L2 DRD2 DYRK2 EAF2 ELAVL1 EMC7 EN1 ENDOU EP300 EPHA7 EPOR ERAP1 ERLIN1 EZH1 FAM149B1 FBXL12 FERRY3 FGA FGFR2 FOXRED2 FTSJ1 GABRA4
GALNT3 GAR1 GBX2 GGT1 GGTLC1 GHRHR GLUL GPR22 GRID2 HEMK1 HLF HNF4A HNF4G HOMER2 HSD17B11 HSP90B1 HSPH1 IGHM INTS3 INVS JPT2 JUN KIF5C KRT5 LSM14B
LYRM1 MAIP1 MNAT1 MPC2 MVB12B NALF1 NIPSNAP1 NOP14-AS1 NOS3 NUDT7 PCDH7 PCLAF PHGDH PHKB PKP3 PLAAT1 PLS1 POLD4 PPARG PRKAG2 PTK2B PTPRF RAP1GAP RFC2 RNF34
RPA2 RRP8 RSU1 SH3BP5 SLC27A3 SMC1A SOX11 SPEN SQOR SSBP2 SYK TCERG1 TERF2IP THAP11 TMEM97 TNK2 TRIM13 UBE2C UBQLN2 UFM1 UNC93B1 UTP25 VWA7 WDR26 ZNF132

Down-regulated or lower (80):
ACAA2 AGXT AK4 ANPEP API5 APMAP APOA1 ASAH1 ATP6V0C BACE2 BBS4 BNIP3 C6orf62 CARS2 CASP1 CCNC CD86 CD8A CDC42BPA CDC5L CHML CLOCK CMPK1 COPZ1 CPOX
CTAGE11P CYBB DCAF8 DDX27 DUSP26 EYA2 FH FPGS GAL GATA2 GNAI3 GNL3L HLA-DRA HNRNPL HUS1 IDH2 IFT81 IGHM IL16 IPO9 IQCH ITCH KCNA6 KIFBP KPNA6
KRT84 LHCGR LINC01565 LMF2 MAP3K12 MAPKAPK2 NCK2 NFIB NTRK2 NUS1P3 OR7C1 PDE4DIP PLXNC1 PMS2P5 RECK RXYLT1 SMARCA4 TEX41 TGM1 TGM2 THAP12 TMEM267 UBR5 WSB1 XK
YRDC ZFAND5 ZNF10 ZNF821 ZNF83
